Set: piretanide-3567
Species: Homo sapiens
Database: Harmonizome dataset CMAP Signatures of Differentially Expressed Genes for Small Molecules
Set type: small molecule perturbation
Association: gene-small molecule associations by differential expression of gene following small molecule perturbation
Measurement: gene expression by microarray

Increased expression (100):
- AAK1 (AP2 associated kinase 1)
- ACVR1B (activin A receptor type 1B)
- ADAMTS13 (ADAM metallopeptidase with thrombospondin type 1 motif 13)
- AGBL2 (AGBL carboxypeptidase 2)
- AIM2 (absent in melanoma 2)
- AJAP1 (adherens junctions associated protein 1)
- ALCAM (activated leukocyte cell adhesion molecule)
- ALDH3B1 (aldehyde dehydrogenase 3 family member B1)
- ANKZF1 (ankyrin repeat and zinc finger peptidyl tRNA hydrolase 1)
- APBA1 (amyloid beta precursor protein binding family A member 1)
- ARHGAP35 (Rho GTPase activating protein 35)
- ARTN (artemin)
- CALD1 (caldesmon 1)
- CBFA2T2 (CBFA2/RUNX1 partner transcriptional co-repressor 2)
- CELA2A (chymotrypsin like elastase 2A)
- CES3 (carboxylesterase 3)
- CNOT4 (CCR4-NOT transcription complex subunit 4)
- COL5A2 (collagen type V alpha 2 chain)
- CPEB3 (cytoplasmic polyadenylation element binding protein 3)
- CPTP (ceramide-1-phosphate transfer protein)
- CREB3L1 (cAMP responsive element binding protein 3 like 1)
- CYP4F11 (cytochrome P450 family 4 subfamily F member 11)
- DET1 (DET1 partner of COP1 E3 ubiquitin ligase)
- DIO2 (iodothyronine deiodinase 2)
- EFHD2 (EF-hand domain family member D2)
- EGF (epidermal growth factor)
- EGFL7 (EGF like domain multiple 7)
- EHBP1L1 (EH domain binding protein 1 like 1)
- ELOVL5 (ELOVL fatty acid elongase 5)
- ERAP1 (endoplasmic reticulum aminopeptidase 1)
- ERCC2 (ERCC excision repair 2, TFIIH core complex helicase subunit)
- ESR1 (estrogen receptor 1)
- FBXL8 (F-box and leucine rich repeat protein 8)
- FBXO31 (F-box protein 31)
- FGFR4 (fibroblast growth factor receptor 4)
- GABRA2 (gamma-aminobutyric acid type A receptor subunit alpha2)
- GAD1 (glutamate decarboxylase 1)
- GALNT12 (polypeptide N-acetylgalactosaminyltransferase 12)
- GK (glycerol kinase)
- GK3 (glycerol kinase 3)
- GPER1 (G protein-coupled estrogen receptor 1)
- GPRIN2 (G protein regulated inducer of neurite outgrowth 2)
- GSTT4 (glutathione S-transferase theta 4)
- H2BC17 (H2B clustered histone 17)
- HDAC11 (histone deacetylase 11)
- HERC4 (HECT and RLD domain containing E3 ubiquitin protein ligase 4)
- HFE (homeostatic iron regulator)
- HIPK3 (homeodomain interacting protein kinase 3)
- HOMER3 (homer scaffold protein 3)
- HTR3A (5-hydroxytryptamine receptor 3A)
- IFI6 (interferon alpha inducible protein 6)
- ITGB1 (integrin subunit beta 1)
- KATNB1 (katanin regulatory subunit B1)
- KCNAB2 (potassium voltage-gated channel subfamily A regulatory beta subunit 2)
- KCNQ2 (potassium voltage-gated channel subfamily Q member 2)
- KRAS (KRas proto-oncogene, GTPase)
- LGALS8 (galectin 8)
- MADCAM1 (mucosal vascular addressin cell adhesion molecule 1)
- MAPK11 (mitogen-activated protein kinase 11)
- MDM2 (MDM2 proto-oncogene)
- MED16 (mediator complex subunit 16)
- MTHFR (methylenetetrahydrofolate reductase)
- NABP1 (nucleic acid binding protein 1)
- NDST1 (N-deacetylase and N-sulfotransferase 1)
- NFKBIB (NFKB inhibitor beta)
- NR2E3 (nuclear receptor subfamily 2 group E member 3)
- NRL (neural retina leucine zipper)
- OAS3 (2'-5'-oligoadenylate synthetase 3)
- PDE1C (phosphodiesterase 1C)
- PDK2 (pyruvate dehydrogenase kinase 2)
- PI4K2A (phosphatidylinositol 4-kinase type 2 alpha)
- PPP2R5B (protein phosphatase 2 regulatory subunit B'beta)
- PTCRA (pre T cell antigen receptor alpha)
- QSER1 (glutamine and serine rich 1)
- RIMS3 (regulating synaptic membrane exocytosis 3)
- RND1 (Rho family GTPase 1)
- RNF5 (ring finger protein 5)
- RPA4 (replication protein A4)
- RUNX1 (RUNX family transcription factor 1)
- SAYSD1 (SAYSVFN motif domain containing 1)
- SDC3 (syndecan 3)
- SEC14L5 (SEC14 like lipid binding 5)
- SENP7 (SUMO specific peptidase 7)
- SLC2A11 (solute carrier family 2 member 11)
- SLC4A4 (solute carrier family 4 member 4)
- SPTBN5 (spectrin beta, non-erythrocytic 5)
- SYN3 (synapsin III)
- TKTL1 (transketolase like 1)
- TLK1 (tousled like kinase 1)
- TM4SF4 (transmembrane 4 L six family member 4)
- TMEM144 (transmembrane protein 144)
- TNFRSF4 (TNF receptor superfamily member 4)
- ULBP2 (UL16 binding protein 2)
- UPK3A (uroplakin 3A)
- VWA5A (von Willebrand factor A domain containing 5A)
- WWOX (WW domain containing oxidoreductase)
- ZC2HC1C (zinc finger C2HC-type containing 1C)
- ZNF442 (zinc finger protein 442)
- ZNF589 (zinc finger protein 589)
- ZNF639 (zinc finger protein 639)

Decreased expression (96):
ACTG2, ALPK1, APOLD1, ASPHD1, ATAD3A, ATP6V0A4, ATP8B2, BBC3, BTBD8, C1orf105, CACNA1H, CBX8, CCZ1B, CHST7, CIDEC, CLCF1, CORO2A, CRYL1, CTDP1, CYP1A1, DDIT3, DNM1, DNMT3A, DOC2A, DSCAM,
DSE, DTX4, EMID1, ENO3, EPYC, ERN1, EXD3, FAM204A, FBXL7, FKBP10, FKBP5, FLRT3, GARRE1, GCNT1, GEMIN8, GINS4, GPATCH3, GPR176, GTPBP2, GUSBP3, H4C6, HERC3, HIVEP3, HTR1E, IRF9,
KANSL1L, KCNF1, KIAA0319L, KREMEN2, LY6D, LZTFL1, MAP3K8, MEFV, MRPS18C, MTSS2, MYL5, NDRG4, NEK11, NIPAL2, NOS1AP, OR7E156P, P3H1, PCDHGA10, PLXNA3, PRRG4, PRSS22, PTPRU, RAB4B, RAD54L2, REM1,
RWDD3, SAMSN1, SCAI, SCARA3, SCD5, SCUBE3, SERGEF, TFAP4, TMEM120B, TRAPPC14, USB1, WDCP, WDR76, XRCC2, XYLT2, ZNF204P, ZNF205, ZNF324, ZNF423, ZNF532, ZNF652
